Gene set: tilmicosin
Species: Homo sapiens
Database: Harmonizome dataset LINCS L1000 CMAP Chemical Perturbation Consensus Signatures
Set type: small molecule perturbation
Association: gene-small molecule associations by differential expression of gene following small molecule perturbation
Measurement: gene expression by L1000 assay

Increased expression (278):
ID2, LRPAP1, PARP2, CPEB1, ABHD6, RPS5, HNRNPL, CASP2, SFXN1, ABCA11P, OXA1L, RPS14, NIT2, STEAP1B, CA12, ADAMTSL4, ERICH1, UGT2B17, RPA3, IPPK, TFB1M, SNAP25, ATP5ME, CHMP2A, HACD3,
NUP43, DNASE1L3, PCCB, RPL28, ACKR3, TBX4, PSORS1C2, TMEM11, RPL18, PPP3R1, PDE6A, RUFY3, ANXA2, LORICRIN, APLNR, CA4, LGI2, TBCA, METTL17, KPLCE, RAP1GDS1, NMB, LMO1, ME2, WDR4,
CD47, PMEL, MDFIC, POLR3G, PRPF38B, QDPR, CDSN, PLTP, ASCL1, ABCA8, FAM184A, SLC22A17, ADGRL2, PPA2, RFC5, KRT10, RANBP6, RABL6, IMPDH1, CCL27, BEST2, LCE2B, POLR3K, LDAH, TTC39A,
CSNK1G1, BEND5, BIN3, OGDHL, PAMR1, SALL2, PI15, KRT33B, KRT2, ZG16, LETM1, KCNK7, COPS7B, RPL21, KLHL29, CLCA1, SCAMP3, SNRNP25, UGT2B15, TMEM121, UQCC1, PEX7, CDHR1, HLA-DOA, VPS35,
PIN1, NOP14, RPL24, PDCD2, SLC16A7, NDRG2, MRM2, ARHGEF40, SVEP1, NUP205, SOSTDC1, C6orf15, ADPGK, DLX4, CALCA, GDF5, NRN1, HTT, PROCR, PTCD3, KRT75, PRMT5, UBA5, DSC1, AGPAT5,
DENND2A, RAB11A, USH1C, CIDEA, ASPA, MED27, ECHDC3, ARHGAP29, MS4A12, MPZ, IL12A, CCDC30, BBOX1, TYRP1, TGM5, SFRP5, REPIN1, PRPF3, DERA, CELF2, RPL17, RPL7A, AGFG1, SPATA2, CALB2,
PTCH1, PSIP1, PLCD1, RAB11FIP5, TMEM177, POP1, MAP2K7, LIMD1, FIRRM, PCSK2, GSAP, MIR9-1HG, ZFP36L1, ZKSCAN7, MVK, GCDH, GRPEL1, HBB, KANK1, ZCCHC4, MAEA, SLC46A3, FMO2, ATP5MC1, SHANK1,
NDUFA3, STX2, S100B, GALT, MKKS, TARDBP, PMPCA, MYCN, RCL1, DHDDS, ZNF219, RARRES1, PHB1, NKX2-1, GUCA2A, CD34, STAU2, DGCR11, LRRN2, RGS20, TCFL5, CSF2, HAND2, FJX1, PDCD5,
OLAH, TXNDC9, FZD3, HAUS7, PPAN, INSL5, BCL2L10, RNF4, RAD54B, MBOAT7, OSGEP, CWH43, FGF1, CCL13, TSC22D4, PLEKHA4, RPSA, ZNF212, TTC1, TEC, NDP, TCF4, EVX1, RPL32, ABCA6,
SLC9A7, PCGF3, HILPDA, METTL3, RDH5, HDDC2, SMAD4, GNG12, MBD4, CYB5A, NGDN, RND3, CEP15, PPIF, PCOLCE2, SYT2, PYY, HTR6, CNTN2, TMEM45A, APEX1, B3GNT4, CTSV, HEATR3, PMPCB,
CD200, SRPX, PLP1, ACSBG1, SPG21, DUSP14, STX7, SSNA1, CASZ1, ERMP1, IVL, GNAT1, SLAMF1, GATB, NDUFAF3, CNGA3, TJP2, SLC39A2, ENO2, ATG16L1, RPS19, PGRMC2, TPD52, RPL9, LRP8,
DNASE1L2, CHMP7, PPWD1

Decreased expression (308):
SIRT3, ZBTB35, PRKCH, ARPP19, NUSAP1, TLR8, SLC1A5, COG7, LILRB4, MMP13, ZW10, DNM3, LTBR, DNASE2, GASK1B, SLC29A3, CHST15, FBXO21, YAP1, STAT4, PLA2G7, RAB6A, DCAF7, IL10RB, MYH2,
NBR1, TES, APOBEC3B, H2BC12, TLR4, CD8A, APOL6, TROAP, CD101, PSME4, USP13, MYOT, PTPRJ, CENPF, MYO5A, SHMT2, IGSF6, CLOCK, PCK2, MYBPC2, NKX3-1, TBC1D8, DCAF11, TRIP11, CASP10,
SUPT3H, DAP, APOLD1, RTF1, RNF10, CCR5, MAMLD1, SULT1A1, VNN1, MACROH2A2, TNNC2, ZNF155, SLC6A20, KLHL41, DOCK5, CD68, MYL2, RHD, SERPINI2, H3-3B, LAPTM4A, COPS7A, NIPBL, KCNK13, TMUB2,
BTBD8, GZMK, SIGLEC9, TNNI2, MYH1, APOM, NPTXR, TLR7, SLC7A11, C5AR1, MCTP1, TKFC, PLXNB2, ACP5, SPOCK2, DPEP3, DDB1, LILRA1, PLAC1, ACP2, CREB3L1, FNDC11, JOSD1, TYMP, CLEC7A,
TEAD4, C5, SULT2A1, BIRC2, SIM2, HAT1, ZNF384, KLRK1, PLK1, ACTA1, SUPT4H1, LPCAT3, MYL11, WAC, OPTN, TMEM267, DOCK4, GYPE, H1-0, MB, PRKCI, DUSP22, SCN1A, SLC39A1, BSDC1,
CD244, GIMAP4, VPS37C, AURKA, DUOX2, NR4A3, TSC22D3, DMXL2, ASPM, ARG2, ZHX2, SREBF1, BIRC3, PLEKHM1, VAMP8, NRAP, CDR1, SMCO4, ATP2A1, NAGA, HMGB2, OR2F2, STAG2, MRAS, GNMT,
SDS, TRDN, PYGM, YIPF3, CCR1, USP18, PAIP1, CRTAM, GRM5, GCAT, YWHAH-AS1, TAOK3, ZNF354A, INPP5A, DSTYK, APOBEC2, ASCC1, DLK1, USP36, TMEM258, FPR2, ACTN1, CCL24, RNF19B, GBP1,
CTSD, CXCL10, SLC7A9, ZFAND3, SMPX, YBX3, ICOS, RNF103, SP2, SPTA1, CAMK1, PRKCA, BACE1, LYZL6, ASTN1, TARP, KALRN, STAT1, TJAP1, CYP1B1, MTMR12, PRPSAP1, CLEC2D, CDC27, ENTPD5,
KLK3, KLHDC3, CAMKK2, CASQ1, SHOX, TARS1, RMDN3, SVIL, WDR70, PRKAA1, HNMT, SERINC5, TSPO2, AKAP4, NMU, VPS13B, CHRNA10, PEX10, OAS2, POR, PEX5, PEG3, NPL, DRD2, SLC22A4,
NDUFB2-AS1, MAP3K7CL, APOC3, TUBD1, GTSE1, HMMR, POU6F2, PHF1, KMO, HSPB7, PARVA, IGLL1, CMKLR1, SLC11A1, ARHGAP6, CSRP3, GARS1, KYNU, CYBRD1, GSTA1, ITGAV, NCF4, NLRP3, SPHK1, ITGB1BP2,
KIF20A, TUBB1, FOXK2, ITPK1, TAF11, STK38L, IL7R, MYBPC1, WWP2, NEK2, MAP2K3, DHTKD1, PLOD1, CYP21A2, PINK1, RHCE, USP15, WBP2, KIF17, TMEM94, MC2R, KLRC3, TPM3, CDC42BPB, MYOZ1,
SLC7A5, NKAPD1, C1RL, C2CD3, CCR2, PLCL1, COL11A1, LCK, TM9SF3, SOBP, FOXRED2, CKM, KIF11, PPFIA2, TPX2, SRC, SLC43A1, CEP57, AOAH, LPAR6, CCNA2, RYR1, CD300C, PSMD10, NDC80,
SRPRA, APOBEC3G, NR4A1, KLK2, SLAMF7, TJP3, SKIL, ACHE
